Organism: Homo sapiens
Source: Harmonizome dataset NIBR DRUG-seq U2OS MoA Box Gene Expression Profiles
Set type: drug perturbation
Association: gene-drug perturbation associations by differential expression of gene following drug perturbation
Measurement: gene expression by RNA-seq

Increased expression (6):
TMA7, RPS13, RPS24, PSMA3, RPL34, RPL26

Decreased expression (27):
- ATF6 (activating transcription factor 6)
- TSPYL2 (TSPY like 2)
- SMPD1 (sphingomyelin phosphodiesterase 1)
- LGALS3BP (galectin 3 binding protein)
- ATP6V0E2 (ATPase H+ transporting V0 subunit e2)
- GNAI2 (G protein subunit alpha i2)
- SLX1B (structure-specific endonuclease subunit SLX1B)
- LRRFIP1 (LRR binding FLII interacting protein 1)
- SLC6A9 (solute carrier family 6 member 9)
- TP53I13 (tumor protein p53 inducible protein 13)
- P4HB (prolyl 4-hydroxylase subunit beta)
- PNPLA2 (patatin like domain 2, triacylglycerol lipase)
- IDH3B (isocitrate dehydrogenase (NAD(+)) 3 non-catalytic subunit beta)
- BCAP31 (B cell receptor associated protein 31)
- SPPL2A (signal peptide peptidase like 2A)
- COQ8A (coenzyme Q8A)
- EGFL7 (EGF like domain multiple 7)
- MESD (mesoderm development LRP chaperone)
- CTSB (cathepsin B)
- DVL3 (dishevelled segment polarity protein 3)
- SERPINH1 (serpin family H member 1)
- USP5 (ubiquitin specific peptidase 5)
- COL1A1 (collagen type I alpha 1 chain)
- EDN2 (endothelin 2)
- SPTBN1 (spectrin beta, non-erythrocytic 1)
- TUBB (tubulin beta class I)
- PRKCSH (PRKCSH beta subunit of glucosidase II)

Gene list: AB-43-XJ34_0.01uM
Dose=0.01uM, (S)-3-(6,8-Dimethylimidazo[1,2-a]pyrazin-2-yl)-7-(3-methylpiperazin-1-yl)-2H-chromen-2-one, splicing modulator targeting RNU1-4, SNRPC, RNU1-3, RNU1-2, RNU1-1 (Novartis, 89655253)
Link: https://pubchem.ncbi.nlm.nih.gov/compound/89655253
